Organism: Homo sapiens
Source: Enrichr library LINCS L1000 Chem Pert
Set type: genes differentially expressed after treatment with a drug or compound
Resource: https://clue.io/

Up-regulated or higher (145):
- CXCL5 (C-X-C motif chemokine ligand 5)
- FAM117A (family with sequence similarity 117 member A)
- FABP4 (fatty acid binding protein 4)
- IFI27 (interferon alpha inducible protein 27)
- PIP5K1B (phosphatidylinositol-4-phosphate 5-kinase type 1 beta)
- IDUA (alpha-L-iduronidase)
- AKR1B10 (aldo-keto reductase family 1 member B10)
- HSPA1A (heat shock protein family A (Hsp70) member 1A)
- SOD2 (superoxide dismutase 2)
- STK26 (serine/threonine kinase 26)
- SELENOP (selenoprotein P)
- H2BC8 (H2B clustered histone 8)
- PLPP3 (phospholipid phosphatase 3)
- CHPT1 (choline phosphotransferase 1)
- COL11A1 (collagen type XI alpha 1 chain)
- PLIN2 (perilipin 2)
- CEMIP2 (cell migration inducing hyaluronidase 2)
- H4C8 (H4 clustered histone 8)
- H2BC12 (H2B clustered histone 12)
- TRIM33 (tripartite motif containing 33)
- TGFBR3 (transforming growth factor beta receptor 3)
- H2AC6 (H2A clustered histone 6)
- ARAP2 (ArfGAP with RhoGAP domain, ankyrin repeat and PH domain 2)
- PAPSS2 (3'-phosphoadenosine 5'-phosphosulfate synthase 2)
- MARCKSL1 (MARCKS like 1)
- NPC1 (NPC intracellular cholesterol transporter 1)
- MACIR (macrophage immunometabolism regulator)
- MAN1A1 (mannosidase alpha class 1A member 1)
- SLC16A6 (solute carrier family 16 member 6)
- SH3BP5 (SH3 domain binding protein 5)
- MICA (MHC class I polypeptide-related sequence A)
- FAM110B (family with sequence similarity 110 member B)
- PECAM1 (platelet and endothelial cell adhesion molecule 1)
- GOLGA8H (golgin A8 family member H)
- SCD (stearoyl-CoA desaturase)
- PTPRG (protein tyrosine phosphatase receptor type G)
- MCOLN1 (mucolipin TRP cation channel 1)
- TSPAN3 (tetraspanin 3)
- AKR1C2 (aldo-keto reductase family 1 member C2)
- ACAA1 (acetyl-CoA acyltransferase 1)
- PDK3 (pyruvate dehydrogenase kinase 3)
- KLHL21 (kelch like family member 21)
- DMTF1 (cyclin D binding myb like transcription factor 1)
- CD36 (CD36 molecule (CD36 blood group))
- PNP (purine nucleoside phosphorylase)
- H3C10 (H3 clustered histone 10)
- AGTPBP1 (ATP/GTP binding carboxypeptidase 1)
- PCSK5 (proprotein convertase subtilisin/kexin type 5)
- SLC6A8 (solute carrier family 6 member 8)
- TSPAN7 (tetraspanin 7)
- ABCB6 (ATP binding cassette subfamily B member 6 (LAN blood group))
- MMP3 (matrix metallopeptidase 3)
- NHERF1 (NHERF family PDZ scaffold protein 1)
- SULT1A1 (sulfotransferase family 1A member 1)
- NEU1 (neuraminidase 1)
- RRAGD (Ras related GTP binding D)
- ANO10 (anoctamin 10)
- STXBP1 (syntaxin binding protein 1)
- LGR4 (leucine rich repeat containing G protein-coupled receptor 4)
- CXCL1 (C-X-C motif chemokine ligand 1)
- CCPG1 (cell cycle progression 1)
- HECA (HECA ribonucleoprotein granule regulator)
- RNF103 (ring finger protein 103)
- ANGPTL2 (angiopoietin like 2)
- CDC25B (cell division cycle 25B)
- TKTL1 (transketolase like 1)
- GLS (glutaminase)
- TMT1A (thiol methyltransferase 1A)
- TPSAB1 (tryptase alpha/beta 1)
- HSPA6 (heat shock protein family A (Hsp70) member 6)
- PRKAR2B (protein kinase cAMP-dependent type II regulatory subunit beta)
- PIK3R3 (phosphoinositide-3-kinase regulatory subunit 3)
- GRN (granulin precursor)
- LPIN1 (lipin 1)
- ADAMTS5 (ADAM metallopeptidase with thrombospondin type 1 motif 5)
- KLHL24 (kelch like family member 24)
- FZD7 (frizzled class receptor 7)
- H2BC12L (H2B clustered histone 12 like)
- DHRS2 (dehydrogenase/reductase 2)
- CCDC85B (coiled-coil domain containing 85B)
- CFD (complement factor D)
- SLC12A2 (solute carrier family 12 member 2)
- TSC22D3 (TSC22 domain family member 3)
- GULP1 (GULP PTB domain containing engulfment adaptor 1)
- HMOX1 (heme oxygenase 1)
- DAG1 (dystroglycan 1)
- IDI1 (isopentenyl-diphosphate delta isomerase 1)
- SELE (selectin E)
- PTEN (phosphatase and tensin homolog)
- CYP1B1 (cytochrome P450 family 1 subfamily B member 1)
- ATP2B1 (ATPase plasma membrane Ca2+ transporting 1)
- COLEC12 (collectin subfamily member 12)
- SORT1 (sortilin 1)
- TENT5A (terminal nucleotidyltransferase 5A)
- NQO2 (N-ribosyldihydronicotinamide:quinone dehydrogenase 2)
- FBXW7 (F-box and WD repeat domain containing 7)
- AKR1C1 (aldo-keto reductase family 1 member C1)
- MDFIC (MyoD family inhibitor domain containing)
- NFIL3 (nuclear factor, interleukin 3 regulated)
- H2BC5 (H2B clustered histone 5)
- PIEZO1 (piezo type mechanosensitive ion channel component 1 (Er blood group))
- ROBO1 (roundabout guidance receptor 1)
- DHCR7 (7-dehydrocholesterol reductase)
- RRAGC (Ras related GTP binding C)
- MYO6 (myosin VI)
- APLP2 (amyloid beta precursor like protein 2)
- RARRES1 (retinoic acid receptor responder 1)
- PPM1A (protein phosphatase, Mg2+/Mn2+ dependent 1A)
- VWA5A (von Willebrand factor A domain containing 5A)
- H2BC21 (H2B clustered histone 21)
- SRPX (sushi repeat containing protein X-linked)
- CCNG2 (cyclin G2)
- TRIL (TLR4 interactor with leucine rich repeats)
- GSN (gelsolin)
- CTSK (cathepsin K)
- ATP1B3 (ATPase Na+/K+ transporting subunit beta 3)
- KDM3A (lysine demethylase 3A)
- RAP2A (RAP2A, member of RAS oncogene family)
- BIN2 (bridging integrator 2)
- TRPS1 (transcriptional repressor GATA binding 1)
- INSIG1 (insulin induced gene 1)
- LCN2 (lipocalin 2)
- YPEL5 (yippee like 5)
- LAMP2 (lysosome associated membrane protein 2)
- KIF2C (kinesin family member 2C)
- LRP4 (LDL receptor related protein 4)
- NQO1 (NAD(P)H quinone dehydrogenase 1)
- LGMN (legumain)
- CLGN (calmegin)
- CDKN1A (cyclin dependent kinase inhibitor 1A)
- RPS6KA2 (ribosomal protein S6 kinase A2)
- ABHD4 (abhydrolase domain containing 4, N-acyl phospholipase B)
- SQSTM1 (sequestosome 1)
- TM7SF2 (transmembrane 7 superfamily member 2)
- H1-2 (H1.2 linker histone, cluster member)
- ADH1B (alcohol dehydrogenase 1B (class I), beta polypeptide)
- PPM1D (protein phosphatase, Mg2+/Mn2+ dependent 1D)
- ADI1 (acireductone dioxygenase 1)
- NCOA1 (nuclear receptor coactivator 1)
- WIPI1 (WD repeat domain, phosphoinositide interacting 1)
- TPP1 (tripeptidyl peptidase 1)
- AMDHD2 (amidohydrolase domain containing 2)
- ISG20 (interferon stimulated exonuclease gene 20)
- SAT1 (spermidine/spermine N1-acetyltransferase 1)
- CTTN (cortactin)

Down-regulated or lower (115):
- AHNAK2 (AHNAK nucleoprotein 2)
- AK2 (adenylate kinase 2)
- AKAP7 (A-kinase anchoring protein 7)
- ALDH1A1 (aldehyde dehydrogenase 1 family member A1)
- ARHGDIB (Rho GDP dissociation inhibitor beta)
- AURKA (aurora kinase A)
- AXL (AXL receptor tyrosine kinase)
- BANF1 (barrier to autointegration nuclear assembly factor 1)
- BHLHE40 (basic helix-loop-helix family member e40)
- BLMH (bleomycin hydrolase)
- CCN1 (cellular communication network factor 1)
- CCNA2 (cyclin A2)
- CCND1 (cyclin D1)
- CDH2 (cadherin 2)
- COA3 (cytochrome c oxidase assembly factor 3)
- COL5A1 (collagen type V alpha 1 chain)
- COPS7A (COP9 signalosome subunit 7A)
- CTPS1 (CTP synthase 1)
- DKK1 (dickkopf Wnt signaling pathway inhibitor 1)
- DLK1 (delta like non-canonical Notch ligand 1)
- DPYSL3 (dihydropyrimidinase like 3)
- EMG1 (EMG1 N1-specific pseudouridine methyltransferase)
- ETS2 (ETS proto-oncogene 2, transcription factor)
- FBL (fibrillarin rRNA 2'-O-methyltransferase)
- FBN2 (fibrillin 2)
- FGFR2 (fibroblast growth factor receptor 2)
- FHL2 (four and a half LIM domains 2)
- FOSL1 (FOS like 1, AP-1 transcription factor subunit)
- FOXM1 (forkhead box M1)
- GBP1 (guanylate binding protein 1)
- GINS1 (GINS complex subunit 1)
- HEATR1 (HEAT repeat containing 1)
- HLA-DPA1 (major histocompatibility complex, class II, DP alpha 1)
- HMGB1 (high mobility group box 1)
- HNRNPD (heterogeneous nuclear ribonucleoprotein D)
- HNRNPH3 (heterogeneous nuclear ribonucleoprotein H3)
- HOXA10 (homeobox A10)
- HOXB7 (homeobox B7)
- IGF1 (insulin like growth factor 1)
- IGF2BP3 (insulin like growth factor 2 mRNA binding protein 3)
- IGFBP2 (insulin like growth factor binding protein 2)
- IGFBP7 (insulin like growth factor binding protein 7)
- KCNMA1 (potassium calcium-activated channel subfamily M alpha 1)
- KIF18B (kinesin family member 18B)
- KRT18 (keratin 18)
- KRT7 (keratin 7)
- LAPTM5 (lysosomal protein transmembrane 5)
- LDHB (lactate dehydrogenase B)
- LGALS3BP (galectin 3 binding protein)
- LSM14A (LSM14A mRNA processing body assembly factor)
- MAFF (MAF bZIP transcription factor F)
- MAP7 (microtubule associated protein 7)
- MBNL1 (muscleblind like splicing regulator 1)
- MCM2 (minichromosome maintenance complex component 2)
- MCM3 (minichromosome maintenance complex component 3)
- MCM4 (minichromosome maintenance complex component 4)
- MCM5 (minichromosome maintenance complex component 5)
- MECOM (MDS1 and EVI1 complex locus)
- MET (MET proto-oncogene, receptor tyrosine kinase)
- MLLT11 (MLLT11 transcription factor 7 cofactor)
- MRPL15 (mitochondrial ribosomal protein L15)
- MRPL3 (mitochondrial ribosomal protein L3)
- MTHFD1 (methylenetetrahydrofolate dehydrogenase, cyclohydrolase and formyltetrahydrofolate synthetase 1)
- MYOF (myoferlin)
- NET1 (neuroepithelial cell transforming 1)
- NETO2 (neuropilin and tolloid like 2)
- NME1 (NME/NM23 nucleoside diphosphate kinase 1)
- NNT (nicotinamide nucleotide transhydrogenase)
- NT5E (5'-nucleotidase ecto)
- NUP62 (nucleoporin 62)
- PA2G4 (proliferation-associated 2G4)
- PAIP1 (poly(A) binding protein interacting protein 1)
- PCBD1 (pterin-4 alpha-carbinolamine dehydratase 1)
- PHLDA1 (pleckstrin homology like domain family A member 1)
- PLK1 (polo like kinase 1)
- POLE2 (DNA polymerase epsilon 2, accessory subunit)
- POLR2I (RNA polymerase II subunit I)
- PPIE (peptidylprolyl isomerase E)
- PYROXD1 (pyridine nucleotide-disulphide oxidoreductase domain 1)
- RAD51AP1 (RAD51 associated protein 1)
- RBM3 (RNA binding motif protein 3)
- RFTN1 (raftlin, lipid raft linker 1)
- RGS1 (regulator of G protein signaling 1)
- RGS4 (regulator of G protein signaling 4)
- RRM2 (ribonucleotide reductase regulatory subunit M2)
- RRS1 (regulator of ribosome synthesis 1)
- S100A2 (S100 calcium binding protein A2)
- SAMD4A (sterile alpha motif domain containing 4A)
- SCGB2A1 (secretoglobin family 2A member 1)
- SDC4 (syndecan 4)
- SERPINA1 (serpin family A member 1)
- SERPINE1 (serpin family E member 1)
- SLC16A3 (solute carrier family 16 member 3)
- SLCO1B3 (solute carrier organic anion transporter family member 1B3)
- SLPI (secretory leukocyte peptidase inhibitor)
- SMC4 (structural maintenance of chromosomes 4)
- SORBS3 (sorbin and SH3 domain containing 3)
- SRSF3 (serine and arginine rich splicing factor 3)
- SYNCRIP (synaptotagmin binding cytoplasmic RNA interacting protein)
- TACSTD2 (tumor associated calcium signal transducer 2)
- TCERG1 (transcription elongation regulator 1)
- TGFB1I1 (transforming growth factor beta 1 induced transcript 1)
- TMEM176B (transmembrane protein 176B)
- TNS3 (tensin 3)
- TPM1 (tropomyosin 1)
- TRIP13 (thyroid hormone receptor interactor 13)
- TUBB (tubulin beta class I)
- TYMS (thymidylate synthetase)
- UBE2C (ubiquitin conjugating enzyme E2 C)
- UMPS (uridine monophosphate synthetase)
- USP1 (ubiquitin specific peptidase 1)
- WDR1 (WD repeat domain 1)
- WFDC2 (WAP four-disulfide core domain 2)
- ZWINT (ZW10 interacting kinetochore protein)
- ZYX (zyxin)

Gene list: LJP005 HS578T 24H-XMD16-144-10
